NVP-BHG712_HEC-1-A
Homo sapiens, Harmonizome dataset Tahoe Therapeutics Tahoe 100M Perturbation Atlas

NVP-BHG712 perturbation in HEC-1-A cell line (Tahoe Therapeutics)

Set type: drug perturbation
Association: gene-drug perturbation associations by differential expression of gene following drug perturbation
Measurement: gene expression by RNA-seq

Increased expression (100):
FLNA, EEF2, ACTG1, MYH9, PLEC, LOC112694756, SMAD3, KRT7, PPP1R15A, LAMB3, RACK1, MPRIP, HSPA5, EIF4H, ABTB2, WWC1, RPS4X, PKM, RPS12, ACTN4, RPS2, HIVEP2, HSPA8, ANKRD11, APP,
INTS6, RPL31, DYNC1H1, FTL, RPL3, HSP90AB1, SPTAN1, LDHA, ARIH1, EIF1, RPL13A, NCEH1, ITPR3, PCSK5, ANKRD17, CTNNB1, IARS1, RPL34, RPL23, SEPTIN9, SQSTM1, TMSB4X, CALR, LMNA, RPL12,
EIF4G1, HNRNPA1, SET, ANXA2, RPS3, CCND1, RPL27, DYRK1A, B2M, GOLGB1, ITGA3, FLNB, AFF4, SRRM2, GNB1, NEDD4L, RPS17, EXT1, HNRNPC, EEF1A1, TPM4, HSP90AA1, HNRNPH1, ELF3, USP53,
RPS8, KRT86, ZSWIM6, IGF2BP2, SPAG9, MYO1E, CRIM1, CHST15, BCAR3, RPL7, RPL37, FAT1, EGFR, MICAL3, RPLP1, ANKRD33B, HDLBP, LAMC2, AHNAK2, RPL35, RAB3IP, ACTN1, GNPDA1, LPP, HUWE1

Decreased expression (100):
PTMA TOP2A P4HA1 ANLN GBE1 DCBLD2 HSP90B1 RHEX SIPA1L3 NUCKS1 NPEPPS IMMP2L NF1 SMC4 UACA UBE2D2 TBC1D5 THOC2 SRGAP1 ZNF292 VIM BBX ZMYM2 ITGB8 H1-0
UBE2E2 CD2AP WSB1 TMSB10 CALM2 ADAM10 LIMCH1 PTK2 ADAMTS9 ALCAM OGA MIS18BP1 DLG1 ESYT2 PARD6B TPT1 KIF18B UBE2K PERP VCAN VEZT PHLDB2 SBF2 FBXL2 PGK1
XPO1 RNF145 MKI67 ADNP GOLGA4 RBM39 PDE8A HMGA2 ERO1A PLEKHA1 MAP4 SETD5 TANC2 FCHSD2 CAPZA1 KHDRBS1 ARL6IP1 KDM3A MBD5 TEAD1 GAS2L3 DNAAF9 FHIT EIF5B PTBP3
RFX7 PTBP2 GCC2 WASF2 RBPJ FANCD2 OXR1 DHX9 PLAUR KIF4A ZFR ITCH RAD21 MINDY2 TM4SF1 KMT2C NKTR PRELID2 TMEM87A YEATS2 INVS MT1X PAN3 IMMT SHTN1
